# Insoluble Proteins Decreased In Brain Of 5 Wk R6/2 Mice Vs WT PMID29166617

Organism: Mus musculus
Source: Enrichr library HDSigDB Mouse 2021
Set type: gene signatures collected for Huntington's disease research
Resource: https://www.hdinhd.org/

Genes (18):
Srsf7, Grin1, Dlg4, Rps8, Camk2a, Hnrnpul2, G3bp2, Tuba4a, Hsp90ab1, Npm1, Ahcyl1, Trim2, Dnaja1, Rpl18, Prpf38b, Uba1, Syt2, Nop58

Study: PMID:29166617
